# Supplemental, PMC4866648 (Tablesupplemental)

Organism: Homo sapiens
Source: Enrichr library Table Mining of CRISPR Studies
Set type: hits from tables of published CRISPR screens

Genes (34):
ABHD2 AHI1 ALPL ANKRD35 BRD1 DPPA3 ENC1 FAM53A GPR37L1 HMG20A HS6ST1 HSD17B3 ID1 JAM2 KANK4 KLF9 MBIP NDFIP1 NFKBIA NLRP12 PDE1B RBPJ RBPMS SALL1 SALL4
SIK1 SLC16A14 SLC2A1 SOX2 TLNRD1 TNIP1 TSC22D1 UCK2 ZFP57

Study: PMC4866648
